Silenced gene: UQCRQ
Species: Homo sapiens
Database: CM4AI KOLF21J CRISPRi Gene Perturbation Atlas, Harmonizome

Up-regulated genes (292):
SEMA6A, NOL3, KCNJ4, CALCA, GBP3, ILDR2, TSNAXIP1, ABCD2, SHLD1, LAMB4, ROPN1L, TMEM181, CSAG3, C2CD4A, FAM240C, MAGED4B, C1orf174, HBA1, TPTE2, KHDC1L, C6orf118, SF3A2, ROPN1B, DNAH14, CCNI2,
NOTCH2NLR, SLA, SAMD4A, CXCL16, TMTC1, NXPE2, AMN1, AARSD1, TEX36, ANKZF1, MYEOV, SERPINE1, TMEM238L, RHOH, GABARAPL1, FNDC7, RPLP0, KCNA2, MYL10, CNNM2, DDN, PTGES3, LHX2, ZNF556, C9orf57,
TTLL2, THPO, CHEK1, OR9Q1, PLXDC2, ZNF222, SIRPB2, UGT1A8, ZIM2, COL15A1, WDR55, FTL, FN3KRP, FCMR, CD53, IL1RN, PXT1, BPIFC, ASB12, GOLGA6D, CRB1, ZNF705D, NCR3LG1, ZNF831, SLC6A1,
TMEM255B, FCER2, CDKAL1, CCL5, GBP6, ZNF615, USP26, MPIG6B, CCDC121, CCDC62, VSTM2L, NCF1, PPAT, MT1X, CAPSL, LHFPL7, QRFPR, ABI3, DCST1, DRC5, NRGN, OR2I1, SLC9A3, GAD1, HCRT,
GOLGA8H, PLAAT3, PNLDC1, CFAP157, NFAM1, EDNRB, ORMDL2, NLRP7, OR6A2, MESP2, FGD2, RDH8, TEX19, CHMP1A, SERPINB9, GTPBP8, ABCC11, NRIP2, NYX, TMEM235, RPL31, RPS6KA3, RPL41, KCNMB1, UNC5CL,
GPHB5, HSBP1, ATP5MGL, RPS11, CUL7, FGF8, REP15, TRIM68, MYO1G, GLMN, MEI1, XIRP2, SMIM36, CASQ1, SNTB1, C3AR1, DUSP29, RPL37, HERC4, NPFFR1, METTL23, KIAA1614, CYP2U1, RASGRF2, NDUFC2,
C22orf31, MORN5, ZCCHC7, HRCT1, P3H4, ESD, RPL12, RPL3, PRB4, VTCN1, KIF25, CLASP2, DCAF4L1, CACNA1I, TNFRSF9, RPL18, IGIP, GTF2E1, HCLS1, TP63, COL10A1, APOL4, GTSF1, ITIH6, PFDN2,
NPLOC4, SUN3, SERPINA12, ANO3, RPL26, PDE6A, ENTREP1, PRRT1, PNLIPRP3, COX7A2L, GNGT2, FAM161B, MTERF3, DUSP8, ASB5, PCDH20, CCDC141, KIFC1, ZMYND10, MARCHF10, ITPKA, CTXN2, UQCRC1, MCMDC2, GNA15,
P2RY6, REC114, CETP, CDSN, RPL13, IL4, RBM3, TNIP3, CRYBB2, HLA-DPA1, ZBTB12, ITGB3, CHRD, GPATCH4, IFT27, SLC11A1, RPS7, OR2L2, C11orf52, CHST5, LOC124900192, RAB12, SLC22A8, GALNT9, KLK6,
PCDHA3, SOX18, YY2, LAMA1, CFAP99, NPIPB13, CREBL2, KRCC1, TMPRSS13, CBLN2, CCDC190, RASGRP3, VCPKMT, PNP, RHEB, KLK15, SH2D6, TMEM221, YIPF4, MPHOSPH8, BIN2, NRROS, OR2AJ1, CD27, SLC25A41,
PMP2, BMP5, OSER1, MDN1, NEU1, KCNS1, CXCL13, FIBIN, GK3, PLA2G2C, ARFGEF3, UCKL1, DEFB109B, SYNPO2L, RAPGEF3, CAPN9, UGP2, CRYGB, MYZAP, RPL32, MMP13, TTLL10, SLC25A31, TRIM47, RGPD3,
UBA7, RGS11, PRR4, SPEF1, GNG13, PRKAB2, CLEC4D, PSPN, POLD3, DYNC2I1, SLC44A1, CPB2, GREM2, MRTO4, CA2, GMFG, CEACAM21
